Organism: Homo sapiens
Source: Enrichr library Sciplex Drug Perturbation Signatures 2025
Set type: genes differentially expressed after treatment with a drug or compound
Resource: https://jaspar.elixir.no/

Up-regulated or higher (499):
AAK1, AARS1, ABCA12, ABCC1, ABCG1, ABHD12, ABHD18, ABLIM1, ABTB2, ACSF2, ACSL3, ACTG1, ADAM15, ADGRG6, ADGRV1, ADIPOR2, AFF1, AFF4, AKR1C2, ALDOC, AMN1, ANKRD12, ANKRD13C, ANKRD27, ANKRD50,
ANO10, APBB2, APLP2, APMAP, ARF4, ARHGAP12, ARHGEF12, ARID5B, ARK2N, ARL6IP5, ARL8B, ARMH1, ATG5, ATP2B1, ATP2B4, ATP6V0A1, ATP6V0E1, ATP6V1A, ATP6V1C1, ATXN1, AUTS2, AZIN1, B2M, BACE2, BASP1,
BCAM, BICDL1, BMERB1, BMPR1B, BRWD3, BZW2, CACNB4, CADM1, CALCR, CALM1, CALR, CALU, CAP1, CARMIL1, CATSPERB, CAVIN1, CCDC148, CCDC57, CCNYL1, CD24, CD81, CDH18, CDV3, CEMIP2, CEP104,
CERS4, CGN, CHST11, CLEC16A, CLEC3A, CLIP2, CLMN, CLPTM1, CLU, CNIH4, CNNM2, COBLL1, COL26A1, COL4A6, CORO1B, COTL1, COX6A1, COX7A2, CPEB4, CPNE4, CRIM1, CRYBG1, CSRP1, CTNND2, CTSA,
CTSH, CTTNBP2NL, CUL4B, CYB5B, DAAM1, DAD1, DAND5, DBI, DCAF11, DDI2, DDIT3, DEGS1, DENND2C, DENND4A, DENND5B, DHCR7, DHRS2, DMXL2, DNAJC1, DOP1B, DSCAM, DST, DTNA, EDA, EFNA5,
EGFL7, EGLN3, ELOVL5, EML4, ENOX1, ENPP1, ENTPD2, EPB41L5, EPHA6, ERBB4, ERC2, ERRFI1, EXOC6B, EXT1, F11R, FAXDC2, FBXL18, FGD6, FHIP1A, FHIT, FLNA, FNDC3B, FOXN3, FOXP1, FREM2,
FRYL, FTH1, FTO, FUT8, FZR1, GATAD2A, GDF11, GDPD1, GHR, GIPC1, GLCE, GLS2, GLUL, GM2A, GNAI2, GNS, GPAA1, GPR137C, GPR157, GPRC5A, GRB14, GRB2, GRN, GSK3B, H1-10,
H2BC5, H2BC8, H3-3B, H4C8, HERC4, HIF1A, HIP1, HLTF, HMCN1, HS2ST1, HS6ST2, HSDL2, HSH2D, HSPA4, HSPA5, IFI6, IGSF3, IKZF2, IL1RAPL2, ILF2, INAFM1, INSIG1, INSR, INVS, ITCH,
ITPKC, ITPR2, JPT1, KDM5B, KIAA0513, KIAA1217, KIF5B, KIF5C, KITLG, KLF12, KLHL28, KLHL5, KMT2C, KMT2E, KREMEN1, KRT10, KRT19, KYAT1, KYNU, L2HGDH, LAMP1, LGALS1, LGALS3, LGALS3BP, LIMA1,
LMTK2, LMTK3, LOC112694756, LPIN1, LRBA, LRRFIP1, LTBP4, LYPD6B, MACO1, MAL2, MAN1A1, MAN1A2, MAP1B, MAP2K2, MAP3K5, MAPK10, MARCHF10, MARCKS, MARK4, MAX, MEGF9, MEIS1, MEIS2, METAP2, MFSD8,
MIA3, MLLT3, MPP2, MT2A, MTHFR, MTUS1, MUSK, MYH14, MYO1B, MYO9A, NAA40, NAV1, NBEA, NCAM2, NCEH1, NCOA3, NCOA7, NECTIN2, NEDD8, NFAT5, NFE2L1, NFE2L2, NME7, NPC1, NPTN,
NQO1, NR4A1, NR6A1, NRBP1, NRG3, NSMCE2, NSUN6, NT5C2, NT5E, NUBPL, NUDT5, NVL, OPHN1, OSBPL9, OTUD7B, OVOL2, PABPC1, PALLD, PANK3, PAPSS2, PAWR, PCDH7, PCLO, PDLIM5, PHF14,
PHF20, PHF21A, PIAS1, PICALM, PIP5K1A, PKM, PLD3, PLEC, PLEKHM3, PLS1, PMEL, POLI, POLR2L, POTEF, PPARA, PPFIA1, PPM1D, PPM1E, PPM1G, PPM1H, PPM1L, PPP1CA, PRDX1, PRKCA, PRKCSH,
PRKG1, PRRT3, PRSS8, PTEN, PTGR1, PTMS, PTPN13, PTPRK, RAB10, RAB11FIP1, RAB29, RAB31, RAD51B, RALGAPA2, RAPGEF2, RAPH1, RASSF3, RB1CC1, RBMS2, RDX, REEP5, RERE, RERG, RHPN2, RIMS2,
RLF, RNF114, RNF150, RNF24, RNFT2, ROBO1, RORA, RPL18, RPL38, RPL3L, RPLP0, RPLP1, RPS3, RPS5, RPS6KA5, RPS6KB1, RTN3, RUNX1, RYBP, SALL4, SAMD12, SAMD9, SAR1B, SBF2, SBNO1,
SCAMP2, SCD, SCD5, SCPEP1, SDC4, SEC24D, SENP5, SEPTIN6, SERPINE1, SESTD1, SEZ6L2, SFTPA2, SFXN1, SGSM1, SH3GL3, SHROOM3, SLC11A2, SLC12A2, SLC12A6, SLC23A1, SLC26A5, SLC2A6, SLC35F5, SLC38A2, SLC6A14,
SLC9A1, SMAD5, SMYD3, SNF8, SNX29, SPAG9, SPATA17, SPTBN1, SPTLC2, SQSTM1, SREBF1, SRPK2, SSBP2, STAT1, STAT2, STIP1, STK39, STOM, STYXL1, SYDE2, SYNJ2BP, SYNPO2, SYTL2, TANC2, TAOK3,
TBC1D8, TBC1D9, TBCK, TBL1XR1, TCF7L2, TEAD1, TEX14, TGFB1, TGFB2, THEM4, THRB, TIMP2, TKT, TM7SF2, TMED2, TMEM120B, TMEM135, TMEM161A, TMEM67, TNFRSF10B, TNFRSF11B, TNFSF10, TOR1AIP2, TPM3, TPM4,
TRAFD1, TRAK1, TRAK2, TRIM2, TRIM37, TSC22D2, TUBA1A, TUBD1, TXNIP, TXNRD1, TYW1B, UBA1, UBA52, UBE2E2, UBE2H, UBE2M, UBE3C, UBL3, UBL4A, UBR1, UBXN1, UCP2, ULK4, USP25, USP49,
USP9X, UST, VAT1L, VDAC2, VGF, VIRMA, VMP1, VPS13B, VPS35, WASL, WDR89, WSB1, WWC3, WWOX, YPEL2, YWHAZ, ZBTB20, ZBTB46, ZKSCAN1, ZMYND8, ZNF217, ZNF37A, ZNF91, ZSWIM6

Down-regulated or lower (500):
ENOSF1, SEPTIN9, TET2, KAT6B, IQGAP1, PDS5A, KDM3B, HSPA8, TMEM164, ZBTB1, ANKRD28, PIEZO1, PSMC5, LDLR, ADCY1, SIPA1L1, BTBD9, TMEM150C, SCRN1, CCT3, FMN1, SIPA1L3, SHANK2, DLG5, XBP1,
MAGED2, RC3H1, GABPB2, MSI2, TRA2A, DGKH, ARPC2, ACBD6, CLDN3, ABL1, ZMYND11, RPL30, THSD4, GPC6, STC2, MBOAT1, STRBP, NRIP1, GAPDH, CYRIB, IMMT, NFATC2IP, ADNP, ZBTB35, CAMSAP2,
PITPNC1, BPTF, PLXNA4, RPS29, HMGB1, SMARCA4, GNAS, MROH1, LDLRAD3, GTF2I, DHDDS, UBN2, TENT2, POLA1, OXR1, LAPTM4B, STARD13, PSMD5, DNAJC5, PPP2R5C, GFRA1, MKI67, ST8SIA6, CCDC170, SEMA3C,
MCM4, CSTPP1, XPO1, HUWE1, CUL1, PPP1R13B, PUM2, NCOR1, CDK13, EVL, GNAQ, TPX2, TSC22D1, CLASP1, RTN4, CCND1, ADAR, TRAP1, ARSD, TTC3, GABPB1, CXXC5, SENP6, TPT1, MCCC2,
SMARCC1, SYT1, NUCKS1, MLPH, PBX3, ELOF1, SQLE, LGALS12, RALY, GATA3, KMT2A, ESRP1, HACD2, MECP2, APPBP2, ZRANB3, MTDH, CD63, ARSG, NHS, WWP2, FNBP4, CACNG4, CYB561, MAPKAP1,
PKN2, TAF15, BTBD7, MKLN1, CEP350, ATXN7L1, HNRNPU, SERPINA2, SPNS1, DCDC2, NUMA1, TBC1D5, PCNX1, HDLBP, AOPEP, SLC7A2, RABGAP1, ATXN2, RPS8, TMOD3, BRIP1, PRSS23, RFX7, CHD1L, RAB22A,
NHERF1, LY6E, ERBB3, MUC16, TNPO3, RNGTT, TLK2, HSP90AB1, ERBIN, ANKRD11, TCF12, NUP107, MDM4, CDK5RAP2, KRCC1, MBTPS1, TNRC18, MARCHF6, BAZ1B, MAGI3, ZC3H13, APOD, PCNT, SUMF1, BCAS3,
CREBBP, RBL1, EIF4B, CASK, ARID1A, ARHGAP24, PUS7, SLTM, SETX, NUP210, EEF1A2, PRR11, BAZ2B, YWHAE, SDK1, CNKSR3, GREB1, CTCF, MUC1, BMPR2, SCAF8, CLIC4, LUC7L, AGO3, DHTKD1,
ZNF638, UBTF, FANCM, ZFHX3, TUBB, LDLRAD4, PFN1, SELENOS, ATAD2, ATRX, WAPL, CD151, LRP1B, NCAPG2, UBE4B, SRSF4, MYOF, HECTD1, KPNB1, ATP9A, MAP3K2, PMEPA1, BRI3BP, IGF1R, DOCK1,
CSDE1, PPP6R3, LARGE1, TOP6BL, PDXK, SLC39A6, SUPT16H, GNGT1, ZMYM2, REV3L, DTNB, PRPF3, ELP2, ARMC9, NOP58, UBR3, TASOR2, CUX1, RPS6, N4BP2L2, TFF1, HDGF, LPCAT1, RANBP9, AGAP1,
DPH6, FAF1, DSPP, CELSR2, NOS1AP, HSPB1, SIN3A, TUBA1B, CTSD, COX8A, MED13, CELF1, RSF1, NXNL2, SLC39A11, CCSER1, MIS18BP1, ARID1B, SLC24A3, TRPM7, SOS1, DNM2, KDM2A, TPR, TRIM33,
WASF2, NFX1, BRWD1, PRLR, AK1, RPL4, KIF13A, NSD1, FDPS, EPCAM, HOOK2, ARFGEF1, PTBP1, SULF2, DLG1, MALRD1, EIF3A, ADAMTS19, LONRF2, TMPRSS4, RGS6, ANP32B, SH3BP5, BAZ1A, BIRC6,
NRP1, NRCAM, CHD7, PACS1, EEIG1, AHCTF1, USP32, NUP153, ANLN, MBNL1, PAN3, TOP1, SPTSSB, WNK1, CSE1L, UBR5, PARD3, GPHN, TNPO1, PTPRA, PTPN11, INTS2, PSMD6, ALCAM, SPIDR,
SET, DNMBP, RBM39, FBXL17, TPD52L1, CDC42SE2, USP34, DIAPH2, ABCC5, ELAPOR1, RCOR1, PPDPF, GOLGA4, EEF2K, ARID2, RABL6, MREG, MACROD2, SERINC5, PREX1, HNRNPC, SCAI, CAMKMT, SPOP, TCF25,
KRT8, LARP1, SYNE2, FBP1, HDGFL3, INPP4B, PDS5B, CELSR1, SMG6, SMCHD1, USP3, ERC1, GDI2, CRTC1, ABHD2, RBM33, RPL15, FBXW4, NCKAP5, MARCHF7, CHD8, BCAS2, MACROD1, SMIM44, NPAS3,
AVL9, NIPBL, NEK7, DNAJC22, EPS15L1, DDX6, PRKAR1B, MBTD1, HS6ST3, KDELR1, ESR1, STAG2, ITGB4, PLXDC2, RPL29, SMURF2, BCL2, PHIP, TMCC1, ATP1A4, CENPP, EMP2, GSE1, OLA1, EZH2,
RNF130, SERINC3, WAC, RMND1, PTK2, EHBP1, MED13L, PTPRG, LLGL2, NAALADL2, OSBPL10, PRRC2C, ATP2A2, RPRD2, XRCC5, PTBP3, ENO1, HEATR6, ASH1L, CLASP2, NUP160, NCOA1, MAP3K20, CKAP5, AKAP9,
EIF3B, PARD6B, BRF1, POLR2A, SVIL, DIAPH1, AGO2, DENND1B, PLCB4, SIDT1, BDP1, THOC2, DIDO1, SETDB1, LRP10, SKA2, GAN, TRIO, ECPAS, CCNY, ITSN2, ATXN7, DDAH1, ASPM, RABGAP1L,
PARD3B, HSP90AA1, MRTFA, SRRM2, EPHA4, TOM1L1, TAOK1, MDM2, AMZ1, AHNAK, TLK1, ZFR, BMP7, EXOC4, SCUBE2, CERS2, SCFD1, CENPF, DSTN, CHD6, TJP1, LRIG1, NALF1, ATP8B1, ZDHHC20,
KMT5B, MTCL2, PBRM1, HMGN1, GLI3, CA12, PPP3CA, BMPR1A, NSD2, ZNF609, KRT18, MYO5C, LRCH3, IGFBP5, IRS1, JMJD1C, WDR33, RPS4X, GLG1, NCOA2, VCP, TOP2B, DENND1A, ATRNL1, SLC25A2

Gene set: MCF7 PRACINOSTAT 1ΜM 24H
